Gene set: Carbamazepine_HS-578T
Species: Homo sapiens
Database: Harmonizome dataset Tahoe Therapeutics Tahoe 100M Perturbation Atlas
Description: Carbamazepine perturbation in HS-578T cell line (Tahoe Therapeutics)
Set type: drug perturbation
Association: gene-drug perturbation associations by differential expression of gene following drug perturbation
Measurement: gene expression by RNA-seq

Increased expression (100):
- FN1 (fibronectin 1)
- MYH9 (myosin heavy chain 9)
- LOXL2 (lysyl oxidase like 2)
- HSPA5 (heat shock protein family A (Hsp70) member 5)
- CALR (calreticulin)
- CXCL8 (C-X-C motif chemokine ligand 8)
- SERPINE1 (serpin family E member 1)
- HSP90AB1 (heat shock protein 90 alpha family class B member 1)
- PLEC (plectin)
- VIM (vimentin)
- SOD2 (superoxide dismutase 2)
- VEGFA (vascular endothelial growth factor A)
- PABPC1 (poly(A) binding protein cytoplasmic 1)
- COL6A3 (collagen type VI alpha 3 chain)
- SMAD3 (SMAD family member 3)
- PPP1R15A (protein phosphatase 1 regulatory subunit 15A)
- FLNA (filamin A)
- SPTBN1 (spectrin beta, non-erythrocytic 1)
- HNRNPA2B1 (heterogeneous nuclear ribonucleoprotein A2/B1)
- TNIP1 (TNFAIP3 interacting protein 1)
- EEF2 (eukaryotic translation elongation factor 2)
- NPM1 (nucleophosmin 1)
- RPL7 (ribosomal protein L7)
- BHLHE40 (basic helix-loop-helix family member e40)
- ERRFI1 (ERBB receptor feedback inhibitor 1)
- TRIO (trio Rho guanine nucleotide exchange factor)
- APP (amyloid beta precursor protein)
- ICAM1 (intercellular adhesion molecule 1)
- ARRDC3 (arrestin domain containing 3)
- SEC61A1 (SEC61 translocon subunit alpha 1)
- HNRNPA1 (heterogeneous nuclear ribonucleoprotein A1)
- ACTN4 (actinin alpha 4)
- MSN (moesin)
- HYOU1 (hypoxia up-regulated 1)
- ITGB1 (integrin subunit beta 1)
- STAT1 (signal transducer and activator of transcription 1)
- HNRNPU (heterogeneous nuclear ribonucleoprotein U)
- RPL19 (ribosomal protein L19)
- HSPA8 (heat shock protein family A (Hsp70) member 8)
- EEF1G (eukaryotic translation elongation factor 1 gamma)
- NFE2L1 (NFE2 like bZIP transcription factor 1)
- PLOD2 (procollagen-lysine,2-oxoglutarate 5-dioxygenase 2)
- HIVEP2 (HIVEP zinc finger 2)
- OS9 (OS9 endoplasmic reticulum lectin)
- SHB (SH2 domain containing adaptor protein B)
- ECE1 (endothelin converting enzyme 1)
- IGFBP3 (insulin like growth factor binding protein 3)
- ST3GAL1 (ST3 beta-galactoside alpha-2,3-sialyltransferase 1)
- HNRNPR (heterogeneous nuclear ribonucleoprotein R)
- TMSB4X (thymosin beta 4 X-linked)
- ENO1 (enolase 1)
- POSTN (periostin)
- SLC39A14 (solute carrier family 39 member 14)
- MCL1 (MCL1 apoptosis regulator, BCL2 family member)
- CTNNB1 (catenin beta 1)
- CLIC4 (CLIC family member 4)
- CTSB (cathepsin B)
- FNDC3B (fibronectin type III domain containing 3B)
- LAMC1 (laminin subunit gamma 1)
- TNFRSF10B (TNF receptor superfamily member 10b)
- MICAL2 (microtubule associated monooxygenase, calponin and LIM domain containing 2)
- TNS1 (tensin 1)
- MTSS1 (MTSS I-BAR domain containing 1)
- ELOVL5 (ELOVL fatty acid elongase 5)
- MYL6 (myosin light chain 6)
- APLP2 (amyloid beta precursor like protein 2)
- SFPQ (splicing factor proline and glutamine rich)
- DSPP (dentin sialophosphoprotein)
- FAT1 (FAT atypical cadherin 1)
- HSP90B1 (heat shock protein 90 beta family member 1)
- FAM107B (family with sequence similarity 107 member B)
- SPTAN1 (spectrin alpha, non-erythrocytic 1)
- BRD2 (bromodomain containing 2)
- P4HB (prolyl 4-hydroxylase subunit beta)
- CSF1 (colony stimulating factor 1)
- DDIT4 (DNA damage inducible transcript 4)
- RPL3 (ribosomal protein L3)
- RSRP1 (arginine and serine rich protein 1)
- LRRC59 (leucine rich repeat containing 59)
- GNAI3 (G protein subunit alpha i3)
- SEPTIN9 (septin 9)
- SUPT5H (SPT5 homolog, DSIF elongation factor subunit)
- GYS1 (glycogen synthase 1)
- SPSB1 (splA/ryanodine receptor domain and SOCS box containing 1)
- SQSTM1 (sequestosome 1)
- PPP1R18 (protein phosphatase 1 regulatory subunit 18)
- YWHAZ (tyrosine 3-monooxygenase/tryptophan 5-monooxygenase activation protein zeta)
- PTMA (prothymosin alpha)
- PDIA4 (protein disulfide isomerase family A member 4)
- ZSWIM6 (zinc finger SWIM-type containing 6)
- HLA-E (major histocompatibility complex, class I, E)
- MYO10 (myosin X)
- ANXA5 (annexin A5)
- PPP3CC (protein phosphatase 3 catalytic subunit gamma)
- PSMD2 (proteasome 26S subunit ubiquitin receptor, non-ATPase 2)
- NFKBIA (NFKB inhibitor alpha)
- NUCB1 (nucleobindin 1)
- DPYSL3 (dihydropyrimidinase like 3)
- SF3B2 (splicing factor 3b subunit 2)
- CCDC9 (coiled-coil domain containing 9)

Decreased expression (100):
COL1A1, SPARC, TIMP3, COL1A2, LOX, NDRG1, DPYD, ADAMTS6, ZBTB20, SEMA5A, FBN1, GLIS3, MAP1B, TRPS1, CDH13, LIMS1, HMGA2, PDE10A, RPS6, TMSB10, MARCKS, PSD3, DCBLD2, SPOCK1, NKAIN3,
TMEM158, GARS1, ZC3HAV1, ACTG1, NALF1, PRR16, CALD1, SMYD3, GOLGA4, TRAM1, MRPS6, TGFBI, OSMR, GNAS, HMCN1, MAP4, ASPH, AHNAK, NRP1, LMAN1, WSB1, AP3B1, ZCCHC7, ABI3BP, DLG1,
VEGFC, RBMS3, GAPDH, PTK2, ZFPM2, ASAP1, CLMP, CYB5R3, SRPK2, TFPI, UBE2E2, SUPT3H, DDX17, EHD2, ERO1A, DPYSL2, BBX, NF1, SRGAP1, PDE3A, RASAL2, ANKRD28, KPNB1, RTN4, ZMYND8,
ATM, IMMP2L, TENT5A, MAML2, WASF2, COPB2, COG5, CNTN5, NPEPPS, ARFGAP3, BRWD1, SLC38A2, KCTD9, MYADM, LPP, NREP, EIF4G3, HP1BP3, OXR1, SBF2, RICTOR, SMC4, ITCH, SLC4A7, PFN1
